Perturbed factor: ATR (DataSet_03_020)
Organism: Homo sapiens
Source: KnockTF
Method: differential expression after knockdown or knockout of a transcription factor or cofactor; direction is not given

Most changed genes, in the source's order (500):
FGF13, AGR3, APOD, S100A2, NFKBIZ, ASCL1, AKR1C3, RBMXL1, NELL2, CHAC1, ANKRA2, TFF3, PSENEN, PLPP4, FLRT3, FOXI1, BST2, RAMP3, ABCA12, PAQR6, ATRX, IFI44L, NCEH1, TRIM23, PRPF38B,
HMCN1, ADAM2, H4C8, PPIL4, SNX16, DBR1, IFI6, TLE2, CALB2, UCA1, DPEP3, GYS1, H3-3A, GNG13, MMEL1, PSMB8, KLK11, MAP7D1, TCN1, CTF1, HS3ST3A1, HPDL, ABHD14B, TOPORS, CENPE,
CDCA7L, RPAP1, DEPDC1B, EFCAB7, NR1D2, CHCHD10, TRIM17, BEND3, PROC, ATR, RLN2, H3C2, AGAP4, ERAL1, SLC4A3, CALCR, WFDC10A, RPP25, TLR2, PPRC1, SAC3D1, PELP1, H2AC17, SLC16A9, SLC6A8,
PEX13, PROP1, FOXA1, TPRA1, INSIG2, RELN, CASKIN2, KRT33A, NLRP13, HES4, GLTPD2, SHPRH, ADCY8, RNF43, HECTD3, UAP1L1, CAV1, H3C6, CPE, TTK, FHOD1, PRDM12, FBXO8, SERTAD3, SULF1,
CCDC137, TRIM16, TNFSF13, CLIC3, SH3BP1, SYBU, PRTFDC1, LAMP3, PRRT2, PJA2, CHRDL2, TMEM150C, CEP120, MED15, ZBTB41, KDM1B, GNE, TXNDC16, PTBP2, FNBP1L, LMOD2, CENPQ, EEIG1, KCNE4, KIF18A,
PMAIP1, LMNB1, MYO5C, SYCP2L, UHMK1, TWSG1, LOC154761, TMEM63C, IPO4, CDC23, H2BC4, MNS1, MEP1A, CAB39L, CPXM1, MAP1S, NKPD1, SNORA21, PRKAR2B, SLC7A5, SNAPC1, C6orf62, BCO2, POLR1G, UBA3,
IL4I1, WDR47, NGFR, CIDEB, FLII, UGT2B15, FLNA, PKDREJ, CRYBA4, FUT1, CRISP3, CS, GRINA, PHOSPHO2, SCMH1, ESF1, RWDD3, PCK2, CYP4F11, GBF1, PLXNB3, TAS2R3, DNM1, AS3MT, PLBD1,
LTK, COX17, FGF6, PRPF8, SMAD7, OLFML3, DNAJB14, DLGAP3, KCNQ1DN, GCA, SLC16A2, PDILT, ZSWIM4, FRAT1, BCL10, LOC200772, ADAMTSL2, HACE1, IQCC, ASCC2, MYH9, TMEM200A, ZBTB6, WWC3, DLST,
ITGA5, CRIM1, DDX5, NOTCH3, SLC13A5, CNOT8, SULT2B1, SHISA4, PLEKHO1, SACK1E, STING1, CXCR4, MUC16, LAMC1, PKIA, MARCKS, PRPF39, CCNJL, ZNF185, FIMP1, ENPP5, BLNK, TSKU, ZYX, ID1,
CTBS, GRAMD1C, CKS2, MYL3, ANKLE1, IGF1R, RTN4RL1, ZNF267, BMP3, TBC1D9B, CCDC86, PUS1, MCAT, RAVER1, GPR65, SPARCL1, LRP8, TBCCD1, TTTY15, LINC01530, NTRK1, ACY1, DNAJB8, CDK5R2, PMM2,
ZNF776, MBOAT1, SPN, RB1CC1, ORC1, LRFN2, KPNA5, CABP2, MAP3K1, GABRA6, TRIM35, ZBTB12, CALM1, FAM163A, COMMD8, PKIB, TSPOAP1, KLC2, LYPD5, L1CAM, NANP, NBEA, SF3A1, CHMP5, MUCL1,
BBS12, SASH1, REM1, BYSL, TEKT2, SCAP, MYBL2, ASPM, P3H4, GALR2, PGLYRP1, IFI44, IRX5, GKAP1, TIGD2, FLJ25758, ANO8, ADGRD2, EBF4, LY6G6C, ZBTB34, GABBR2, LCP1, SCAMP1, DPH2,
JMJD1C, RILPL1, PPP1R13L, TPO, ANKRD33, NEK2, ADCY9, EGR2, THUMPD1, AMPD2, CWC22, TPST1, SH3GL1, TANK, ADAMTS16, CCR3, MYL2, DMTF1, DONSON, STRADB, FHOD3, TUBB6, H4C5, NDRG3, HTRA1,
CHD1, ZNF862, GORAB, CD1A, IL40, NDP, TUBG1, PLPP7, MACC1, PRSS16, WASHC4, CHIC2, OLR1, FURIN, CFAP45, KBTBD4, WNT2B, AQP9, C11orf86, PUS7L, HSD17B7P2, CLGN, MED1, PARM1, KRTAP4-1,
PTPRCAP, MEN1, PNMA6A, RRAGB, TAAR8, CCNE2, YTHDF1, PTCD2, ITGA3, NR2F2, HOXC11, RPS10P7, RPL37A, MALAT1, APLN, MAPK8IP2, GPRIN3, LOC284798, RAI14, RBBP5, LGALS4, UBE2E2, FAM3D, PXN, VGF,
LMX1B, NFKB1, RBM39, H1-5, DDX55, VCL, NALF2, PRDX5, NLRC3, OR12D3, DMKN, BSG, BRCA2, CDC42BPB, RSBN1, ALDH1A2, AIF1L, ANP32CP, GDPD1, RBPMS2, TMEM151A, NUS1, DUSP4, PCDH8, ID2,
GIPC1, RPRD2, PTOV1, TGFB1, CCDC126, ANXA13, COLEC11, FZD6, MICAL1, SEMA3C, CYP4F22, FOXO4, LONP1, RNPEPL1, C17orf75, FOXF2, ANKRD52, PLOD3, TRMT11, H1-2, RBL2, ZNF574, GNAT2, FKBP6, CST5,
PRSS8, ETNK1, ALG12, GTF2H3, LSM5, HHEX, RRS1, LPIN3, TRIP6, TMEM160, PSAT1, OXCT1, KLK6, FHL1, GDAP1, SSTR4, THOC6, TMEM145, ACIN1, FAM193A, RECQL, RNF151, KLHL24, BARX2, FLJ16779,
FZD7, ALDH6A1, BEX5, MID1IP1, DEPDC1, CCL24, KCTD3, LENG1, LRP5, ABCD1, RNFT1, CYP11B2, RGL2, KCTD9, TIGD5, ERC2, P2RY6, SRM, PNRC2, THRB, ZFPM1, GLUD1, DPY19L1P1, ZNF497, MAP3K12,
SLC20A2, CCDC92, VAV3, SLC2A4, VPS4A, CABP1, CRIP1, DSN1, GEMIN5, EVPL, PBX3, ARHGEF19, SHISA2, KCNA10, UBXN11, ZNF232, RASL10A, PLP1, GOLGA7B, IFT74, HOXA1, DCUN1D2, H3C1, BMS1, PCDH19
